# HMG20A

Organism: Homo sapiens
Source: CM4AI KOLF21J CRISPRi Gene Perturbation Atlas, Harmonizome

Up-regulated genes (216):
ASDURF, FAM180A, PTCD2, PRUNE1, GNGT2, SMIM41, COL6A5, ASB4, PHF24, BARX1, PDP1, CARD9, GNRHR, TNFSF9, CITED1, SCGB1A1, VN1R1, ROBO4, PLTP, TNFSF4, ATP10D, PAFAH1B1, SPINK9, NHLRC1, LHFPL7,
KHDC1L, NFAM1, SLC5A8, SLC9A4, CLEC2B, SPAG6, GPR20, C22orf15, LMNTD1, APOBEC3A, CSAD, BMP5, PLN, HSD17B10, LTBP2, TMEM86B, CLEC4D, NXF3, TEX12, SH3BGRL, PHF21A, CAMK2N2, GRIN1, NPR3, PRDM6,
OR5A1, LGALS9, FGF9, CYP1A1, TAMALIN, ELFN2, ODF1, SLC22A25, RNF39, CNGB3, MRPS15, GJB5, TRAF3, KIF2B, CYS1, NGF, GH2, MEOX1, CD19, ARG1, BIN2, VSIG10L2, PNP, PPP1R14D, GPR161,
CD1D, C1orf141, PRXL2B, EXOSC4, HPS6, SOWAHB, DNAJC5G, ETV7, ITPRID1, MB, ANGPTL5, CRB1, FOXJ1, SLC2A9, TRIM15, LRRC63, PNKD, COL23A1, SMCO1, ALOX15B, NOC4L, KCNS2, TIMM17A, ZNF600, ABCB5,
BMP3, SLC6A3, SAMD11, PDYN, TRIM50, RPL36, DOK7, PYDC5, FITM1, SMPD1, CLDN1, GABRB1, ITGA10, H2AC1, LURAP1L, EXOC3L4, MAEL, ZNF282, SLC13A5, CLUL1, SNAI2, H2AJ, ZNF385C, CXCR2, GPR55,
GJA3, OOSP1, GCNT3, KLHDC1, GLUD2, LRRC38, OR6J1, EFHB, PRAG1, SHISA7, RIMBP2, PAGE4, FAM221B, SLCO1C1, SLC26A1, LCN10, LOC124901449, CATSPERZ, ESR1, NKX6-1, MED6, TMEM212, ST6GALNAC2, VWA3B, MYBPC1,
CLRN1, CD83, SPRR2F, FOXF1, PUF60, TPK1, PCDHB1, SCIMP, CD34, SBSN, LY6H, FNDC1, TECTB, SLC2A13, ZNF593OS, SMG6, LIPJ, CCDC116, ETV2, PIRT, TNS2, CD160, LYPD5, KCNT1, SCT,
BSX, TENM1, CA6, TMEM235, AGMAT, CATSPER3, ETV3L, TFAP2E, ABHD4, LANCL3, LY6L, SHC2, MAST2, OR52A5, PRR20G, FPR2, RNF220, PELO, ABCC11, TAS2R13, ZG16, BCO1, KCNJ13, RERGL, TAS1R1,
TLDC2, SLC28A1, TSNAXIP1, NR0B1, CD300A, SLC39A10, ADGRE3, NR5A1, CFAP99, KCNH3, NFAT5, LDLRAD3, CACNA1F, KAZALD1, SPIDR, INPP5J
